Absolute Quantification Ercc Spiked-In GSE83734 1
Mus musculus, Enrichr library RNAseq Automatic GEO Signatures Mouse

Study: GSE83734
Set type: genes differentially expressed between conditions of a GEO RNA-seq study

Up-regulated or higher (250):
Slc25a33, Rpl7l1, Psme3, Zc3h18, Pdcd5, Top1, Tdg, Prelid3b, Isg20l2, Atp1b3, Kif5b, Atp13a3, Eed, Rps19bp1, Dcun1d5, Dnajc21, Pafah1b2, Gm10052, Sec23b, Nop56, Rrp7a, Avpi1, Bcar3, Hnrnpu, Hnrnpf,
Noc4l, Utp18, Abcf2, Ywhag, Amd1, Ilf3, Got1, Eif1ad, Morf4l2, Nol11, Prps1, Nop16, Hnrnpa0, Uck2, Lrrc59, Naa50, mt-Nd3, Rsl1d1, Smarca5, Rad23b, Hk2, Ctps1, Ube2n, Nolc1, Eif4a1,
Strap, Txnrd1, Dis3, Phf5a, Slc7a5, Emc6, Srpra, U2af1, Polr1c, Pole4, Cox5a, Btf3, Pus1, Ipo7, Gm5641, Ube2k, Tsr1, Hook1, Fbl, Rnps1, Coro1c, Grip2, Prpf40a, U2af2, Txlna,
Ppm1g, Naf1, Ubap2, Psmd11, Ppig, Nifk, Clic4, Hnrnpab, Hnrnpa2b1, Rbm8a, Tfrc, Eif1a, Odc1, Gm10273, Nip7, Nup50, Ddx24, Usp39, Kpna2, Ddx21, Kdelr2, Hspa8, Cse1l, Eif4a3, Dnaja2,
Trp53, Usp10, Arf1, Zc3h15, Ftsj3, Leo1, Rsl24d1, Ints15, Lsm12, Ttc1, Tbrg4, Polr1g, Cct2, Mrps6, Syncrip, Pcbp1, Grwd1, Caprin1, Wbp11, Eef1e1, U2surp, Utp4, Tcp1, Ptges3, Mak16,
Seh1l, Dcaf13, Dnaja1, Slc31a1, Nacc1, Urb2, Nmd3, Prdx6, Eif2s1, Ssb, Slc16a1, Snu13, Nup62, Rrp9, Larp7, Mphosph10, Raver1, ADSS, Jade3, Ptges3-ps, Tuba1c, Nbn, Inf2, Nkrf, Wee1,
Rpl22l1, Cct3, Ptma, Eif4e, Mapk6, Heatr3, Hdlbp, Cand1, Pfdn2, Brix1, Cdv3, Nop14, Vapa, Tomm20, Eif2s2, Hspa9, Ilf2, Dld, Eif3j2, Nasp, Eif4g2, Snrpd1, Fxr1, Etf1, Nop2,
Ppp2ca, Abce1, Ak2, Naa15, Raly, Cul4b, Eif3d, Magoh, Atp5mk, Gnb1, Dnttip2, Atf1, Ubap2l, Tcerg1, Nop58, Sf3b3, Mrpl50, Ccdc86, Srsf3, Nxt1, Nup54, Dhx15, Ppp2r1b, Sf3b6, Grpel1,
Prpf3, Mfsd2a, Abcf1, Eif5b, Mrpl32, Rpl5, Sumo2, Bzw1, Golt1b, G3bp1, Azin1, Eif3a, Alyref, Hsp90aa1, Bysl, Trim27, Ccnd2, Wdr43, Btg3, Pim2, Utp6, Septin2, Exosc2, Skp1, Sephs2,
Nampt, Gnl3, Sec61a1, Cnbp, Llph, Naa25, Gm10053, Cycs, Zmynd19, Hnrnpc, Nucleolin, Mtrnr2l7, Rrs1, Snrpb, Mrps7, Taf1d, Eif3j1, Ltv1, Mrto4, Rangap1, Prps1l3, Gm8741, Rrp1, Eif4a-ps4, Suz12

Down-regulated or lower (250):
AC182748.2 Dram2 Astn2 Gpr174 Ppp2r2c D3Ertd751e Hexd Vamp1 Vmn2r84 Notch4 Araf 6330409D20Rik Cacnb4 Ttc38 Cd1d2 Hlcs Zmym6 Ms4a6b Rnf170 Tlcd5 BC106179 Dgkz Pira1 Mfsd8 Gm20605
Izumo4 Lilra6 Gab3 Extl1 Aldh3a2 Dmac2 Slc37a4 Rabgap1l H2ac25 Adam6b Anpep Marchf1 Tmc4 Rgs3 Tnfrsf18 Gm4841 Cxxc5 Rogdi Icam2 S1pr4 Card6 Rhoh Irgc Fcgrt Sele
Sesn1 Prss43 Pdk2 Vmac Skint8 Sap25 Sgms1 Cpne5 Slc46a3 Degs2 Tmem181b-ps Diras2 Sez6 B3gat3 Neurod4 Wdr13 Gm9949 Trim11 Dnajc28 Tdo2 Pira13 Pot1b Zfp950 Idua Doc2g
LTO1 Arsk Rrm2b Pfkfb4 Uvssa Cep70 Mrgpre Gm10693 Thap3 Gm12258 Carinh Lenep Otud1 Tbx6 GM21750 Gm2962 Serpinb6a H60c Abhd17b Zfp688 Rin3 Avpr2 Lime1 Cfap68 Rbm12b1
Nod1 Rdm1 Klhl17 Tmem170 Xkrx Poli Tspan32 Rtn1 Trim34b Slc36a1 Hdgfl3 Tk2 Accs Mex3b Zfp512 Cd276 Letm2 Adck2 Xlr3b Iffo1 Mast1 Mcoln1 Arrdc1 Fndc7 Trim68
Fuz Arrdc3 Pik3ip1 Unc93b1 Agbl3 Rnase6 Tor4a Snx32 Rnf144b Zfp287 Fyco1 Leprotl1 Ppp1r9b Trim5 Ceacam16 Zer1 Cpt1a Capn5 Rufy2 Sigirr Ppp6r2 Fmo5 Mppe1 E030030I06Rik Zfp36l2
Apc Stx16 Rdh5 I830077J02Rik Ttyh2 Pacsin1 Dennd6a Slc14a1 Fhod1 Csdc2 Noxred1 Ptp4a3 Lrrc23 Slc50a1 Cpa6 Rbak Cfap96 2010315B03Rik Slc4a10 Ccdc62 Uckl1 H2-Pa Aldh6a1 Zrsr2-ps1 Fam149b
Col23a1 Tbxa2r Cmah Gpr146 Clec9a H4c14 Sike1 Amt Rmc1 B3gnt8 2610008E11Rik Tlr12 Zscan26 Tlr11 Mast3 Ankra2 Slc66a1 Dnmbp Txnip Entpd4 Fbxo32 Entpd4b Zc3h6 CAAA01180111.1 Tmem140
Stoml1 Sgsh Stx17 Mtcp1 Ccpg1 Gpc2 Lrrc61 Ankrd16 Scn2b Ankzf1 Zfp398 Sgpp2 Mgat1 Cc2d2b Gm10521 Afp P2rx7 4833420G17Rik Ranbp6 Calhm2 Gpr34 Tmem181a Irgq Miip Pirb
Slc35d2 Hps3 Cds2 Cd200 Ulk3 S1pr1 Pnma8c Dynlt1c Hmgb1-ps8 Asb2 Srms AI467606 Zfp839 Ap4b1 Nkiras1 Hectd3 Tmc3 Kcng1 Fbxo24 Gnal Gm11346 P2ry10b Mindy1 Kcnk5 Gm1972
